NR5A2 knockdown 96h MCF7
Homo sapiens, Enrichr library L1000 Kinase and GPCR Perturbations

Set type: genes differentially expressed after knockdown, knockout, mutation or overexpression of the named gene
Resource: https://clue.io/

Up-regulated or higher (300):
ABCC9, ADAM28, ADIPOR1, ADRA1D, ADRB2, AFF2, AGPAT4, ALG13, ALG8, ANGPTL7, ANKRD34C, ANXA2P2, APOC4, APOE, APOO, ARHGEF2, ARHGEF38, ASAH1, ASCC3, ASCL1, ASH1L, ATF7, ATP2C1, B9D2, BAG2,
BBS9, BPI, BRD8, BTNL3, C22orf31, C2CD2, C4BPA, CA5BP1, CACNA1A, CACNA1G, CANT1, CASP2, CCDC87, CCDC90B, CCZ1, CD164, CD82, CD84, CDH20, CDKAL1, CDX4, CEACAM8, CEP152, CEP43, CFAP74,
CGREF1, CHAT, CHD1L, CHRM3, CISD1, COL11A2, COPS2, COPS3, COPS5, COQ8B, CSF2RA, CSH2, CTAG2, CTAGE11P, CYP20A1, CYP2B7P, DDX4, DRG1, DTX2P1-UPK3BP1-PMS2P11, DYM, EIF2B5, EIF3M, ELAC1, ERCC2, ESRRG,
ETV1, FANCG, FCGR1A, FGF8, FHOD1, FKBP14, FOXD2, FOXD3, FPGT, G6PC2, GABPA, GABRA2, GALR2, GFOD1, GFRA2, GLRB, GNRH2, GOT1, GPATCH2L, GPR27, GPR68, GPR85, GRIK5, GRIN2B, GSTM5,
GUCA1A, GUCY2F, H2AC18, H2AP, H2BC12L, H4C7, HCG9, HDAC2, HDLBP, HOXA11, HOXA5, HOXA6, HOXB9, HR44, HS3ST3B1, HSPA9, HTR1A, ICAM3, IGLL1, INSIG1, INSL3, INTS3, IRGC, JAM2, KCNA3,
KCNH1, KCNH4, KCNJ10, KCNQ4, KMT2D, KNG1, KRT17, KRT19P2, LCMT2, LCN1, LENEP, LGI2, LINC01587, LOC100130354, LOC100131532, LOC100507424, LOC440792, LOC647070, LRCH1, LRP2BP, MACF1, MAFK, MARCHF5, MAU2, MCF2,
MCM3AP, ME2, MED6, METTL4, MGAT5, MGC12488, MIA2, MLLT10, MMP1, MOSPD2, MPC2, MRNIP, MRPL40, MRPL44, MRPS16, MTERF4, MTG1, NAA11, NBR2, NCAM2, NCOR1, NF1, NME7, NPRL3, NR3C1,
NRXN1, NXPH3, OPA3, OPN1SW, OR2F1, OR6A2, OR7E156P, OXA1L, OXT, P2RX2, PACSIN3, PAICS, PAQR6, PC, PCDHA3, PCDHA5, PCMT1, PDE9A, PDGFB, PDHX, PEX2, PGAP2, PGK2, PIK3C3, PIP5K1B,
PLA2G1B, PLEKHA8P1, PLEKHG3, PNMT, POLR3G, POM121L2, PPP2R5A, PPY2P, PSMB4, PSPN, PTEN, PTN, PTPA, PXMP4, QSER1, RAE1, RAI1, RASA3, RASGRP2, RBP4, RFX1, RGS1, RGSL1, RPA4, RPIA,
RPL23, RPL23AP32, RPL37A, RPL7, RPS21, RPS2P45, RPS3A, SEPTIN6, SETD5, SIGLEC5, SIGLEC9, SLC18A3, SLC25A17, SLC26A1, SLC38A12, SLC39A6, SLC6A7, SMIM14, SNU13, SNX2, SOCS7, SOX1, SPN, SPP1, SRM,
STEAP4, STK10, STN1, SUSD5, SUSD6, SYNGR1, TAAR2, TBR1, TDRKH, TEX11, TIAM2, TJP3, TMED1, TMED10, TNFRSF14, TNXB, TOGARAM1, TOMM20, TOMM22, TRAK2, TRAV8-3, TSC22D3, TSPYL1, TTBK2, TTLL7,
TXNRD1, UAP1, UPF1, USP2, USP29, UTP14A, UTY, VPREB1, VPS11, VPS4B, WDR25, WIF1, XPNPEP3, XYLB, YIPF2, ZBTB14, ZBTB7B, ZFAND6, ZIM2, ZMAT5, ZMYM2, ZNF35, ZNF451, ZNF696, ZNRF4

Down-regulated or lower (300):
IL4, FBLN2, SOCS3, THAP3, CIC, CREBZF, PSMC3, GPKOW, IFNA4, C8B, ADIPOQ, TMEM238L, MICALL2, KRTAP4-7, RPLP0, KDM6A, SLC22A2, PGM5, MKS1, CHMP4A, PRDM5, SCIN, GPR75, TWF2, SMARCC2,
PSMC4, ATG9A, GLYR1, SRD5A1, RAB35, TP53AIP1, KCNQ2, CDR2, RHOBTB2, THRB, SARDH, CARD10, IBA57, MLEC, OR5I1, TP63, VIPR1, IFNA14, OR1A1, NECTIN3, ZNF157, CPS1-IT1, HCRTR2, OTOF, SLC1A6,
GLP1R, VN1R1, FBXW7, ELOA2, LRRC75B, FAM186A, CARS1, FGF5, VARS1, CCAR2, KCND3, RPL13A, ITGB5, KLHL20, AOX1, NOVA2, KRTAP2-4, LOC441601, LRRFIP2, EMX1, DCTN5, CTDSP1, AMPD3, HTR1D, INTS15,
CRYBB2P1, NDUFS2, PIDD1, RPS10, TFF1, VRK3, GRN, LOC100506168, NIT2, AMBRA1, COG2, GAPDH, IMPG2, CENPB, B3GNT3, CDKN2B, IFT46, KIR3DS1, TECTA, MAP7D1, PDXDC1, TTTY14, FBXO21, DMTN, TRMT9B,
CYP2C9, IFNA7, CCDC9, HNRNPUL2, LINC03124, CER1, FBXO40, KCNJ9, OTUB2, TMEM109, SART1, CDH8, WDR43, GABRA4, EFS, MYO1C, DEFA6, CNTN1, CLIP1, MAPKAPK2, METTL16, UBA1, RABEP2, SLC38A1, ERC2-IT1,
SHPK, RPS6KA6, BPY2, RPS6KA4, PCBP2, UNC50, TNFRSF11A, SUPT6H, PNLIP, ADH5, GSN-AS1, NPEPL1, FOXE3, TAAR3P, IGSF9B, ADRA1A, DNAJC4, GNAT1, PRSS1, SVIL, MTCH2, ABCD1, MEX3D, DENND1B, SMR3A,
MAGEB1, RAC1, PPP1R14D, DNM2, PSME3IP1, RAB11FIP3, SPACA1, AKAP13, WDR44, INPP5E, LINC00574, ESD, C1R, ZHX3, GRWD1, SNRNP27, FHL3, PTGS2, ALDOB, HMGXB3, ATG10, ALDOAP2, GABARAPL3, SCUBE3, F2RL3,
H2BC13, TUBA8, HRC, HYDIN, ARPIN, CXADR, MORC3, PRKACG, TGM2, TRMT61A, EIF4G1, C13ORF41, USP39, SLC9A7, CHRD, TAF1B, LPCAT3, CRYBA1, NOC2L, SRSF5, TRAPPC3, KRT35, ACVRL1, OR11A1, TGFA,
CYTH3, TPPP, CAPN10, TPI1, CCDC28B, USP49, UTP3, ELF4, TRIP4, ASIC4, ZNF277, SLC6A11, KIFC1, LRRC41, IFNA10, MPHOSPH9, P2RX3, FNDC4, CSK, TATDN2, OSBP2, TRMT13, HERC3, TLK2, WRNIP1,
CENPF, MPP3, TRPM8, TSPY1, GP1BB, SETD4, NIN, CELA3A, TSG101, CADM4, UBL4A, PDIA4, NEIL1, MAGIX, CLIP3, ABO, RNH1, ANKRD53, LOC79999, STAT6, MAGEC2, ENTPD6, ADRA2C, TMSB15A, CACNG4,
KRT8P12, ATN1, IMPG1, STK38, LOC100507630, MAP7D3, CNN2, C8A, SEMA3C, RAB4B, MAPK1IP1L, TRABD, ZC3H7B, AP1S1, GPR135, HPR, MAP3K3, KRAS, F10, MYRF, MERTK, NOP14-AS1, EPHX2, CYP4F12, GNL1,
FABP2, RNF41, OR2J2, MAP4K2, DGCR8, GPATCH3, SLC17A4, MUSK, AIPL1, RS1, SIT1, SLC25A30, PCDHGA11, RARG, ZMYM4, HTR3B, MAP4K5, ISCA1, SLC12A9, PHLPP1, ZW10, TCF3, NOS3, AGFG1, ATAD3A
